Organism: Homo sapiens
Source: CM4AI KOLF21J CRISPRi Gene Perturbation Atlas, Harmonizome

Up-regulated genes (311):
ABCA10, ABCC11, ABLIM3, ACHE, ACMSD, ACOX2, ACSL4, ACTL8, ACTR3C, ADAMTS18, ADH6, AIFM2, AKNAD1, ALDH8A1, ANAPC5, ANK2, ANKIB1, ANKRD55, AP3D1, AQP4, ARMC3, ASB12, ATP6V1E1, BHMT2, BMPR1A,
BPIFC, BSND, BTBD19, C1QL3, C1QTNF1, C22orf15, C4orf50, CAGE1, CALHM2, CDH5, CENPI, CENPP, CFAP141, CFAP184, CFAP61, CFAP73, CFDP1, CHRNB3, CLCF1, CLDN23, CLDN9, COL15A1, COL16A1, COL19A1, COMMD3,
CORT, CPED1, CPHXL2, CPZ, CRHR1, CRTAC1, CTF1, CTIF, CTRC, CTSO, CXCL17, CXCR6, CYP2C18, CYP51A1, DEPP1, DMRT1, DNAJB12, DNAJB6, DOC2B, DYNC2I1, EDAR, EFCAB3, EGLN3, EHF, ELMO3,
ELOA2, EMILIN1, ERP44, EVPLL, FAM151A, FAM161B, FAM167A, FAM20B, FAM228A, FANK1, FBXL18, FECH, FGF2, FMO1, FNDC9, FOXD1, GABRA1, GABRE, GALNT3, GALNT5, GATA2, GBX2, GCOM1, GH1, GIPC3,
GJA5, GJB3, GLDC, GLYCTK, GLYR1, GNAT2, GNG8, GOLGA6L10, GPD1L, GPRASP3, H3C8, H4C13, HCK, HCN3, HERC4, HEXB, HGD, HIC1, HLA-DOB, HLA-DPA1, HLA-G, HMGCS1, HNRNPR, HPGD, IHO1,
IL16, IL4I1, IL9R, INPP5J, INSIG1, ISM2, KLHL6, KRT80, LCP2, LCT, LDB3, LDLR, LGALS3BP, LMO2, LPA, LRRC36, LRRC37A2, LYPD3, LZTS1, MAB21L1, MAP10, MAP3K1, MAPK10, MAT1A, MED15,
MEDAG, MIER2, MINDY4B, MMP11, MNX1, MOK, MORF4L2, MSMO1, MTCH1, MYOM3, NACAD, NAIF1, NAXD, NLRP5, NLRP9, NOTCH2NLR, NPC2, NPFF, NPIPA9, NR4A2, NR6A1, NTRK2, OR11G2, OR2A5, OR9H1,
OXER1, P2RY13, PABPC1L2B, PAN2, PARG, PBLD, PCDHB3, PCDHB4, PDE4DIP, PDK2, PENK, PER3, PEX12, PIH1D2, PIWIL3, PLAAT3, PLCXD3, PLEKHN1, PMEPA1, PNMA6A, PON1, POTEJ, PPP1R14C, PPP1R21, PPP1R3A,
PPP1R3G, PRDM12, PROZ, PRPF18, PRPS2, PRR19, PRR35, PTGER3, RAB12, RAB40A, RAB7B, RAG2, RANBP10, RANBP3L, RASA3, RDH16, RELT, RHOG, RHOXF2B, RIMBP2, RNASE6, RPGRIP1L, RSRP1, S100B, S1PR1,
SAA4, SAMD5, SARS1, SCD, SDCCAG8, SERPINA5, SERTM2, SGCZ, SGPP2, SIM1, SLC11A1, SLC12A4, SLC22A9, SLC24A2, SLC25A32, SLC25A51, SLC66A3, SLC6A3, SMIM14, SMIM47, SMPD1, SNRPC, SNTB1, SNX31, SPDEF,
SPINK1, SPINT4, SPMIP8, SQLE, SRPK3, SRPRA, STAP1, STMND1, STXBP4, SYN3, SYT14, TAS2R43, TBX10, TBX22, TCERG1L, TDRD6, TEX10, TFEC, TG, TGFB1, TGM2, TLE2, TMC8, TMEM17, TMEM234,
TMEM276-ZFTRAF1, TMEM71, TMPRSS11D, TMPRSS3, TMX4, TNFSF4, TNPO1, TRAF3IP3, TRHR, TRPM5, TTLL10, TUT4, UBL4A, UBTD2, UBXN11, UBXN2B, USP51, USP53, UTRN, VAX2, VEGFD, VMA22, VSIG1, VSIG8, VWA3B,
VWA5B2, VWC2L, XKR3, YEATS4, YES1, ZAR1L, ZDHHC11B, ZDHHC18, ZNF662, ZNF70, ZXDC

Silenced gene: ATP6V1A
